ADRB2 knockdown 96h HA1E
Homo sapiens, Enrichr library L1000 Kinase and GPCR Perturbations

Set type: genes differentially expressed after knockdown, knockout, mutation or overexpression of the named gene
Resource: https://clue.io/

Up-regulated or higher (300):
AAK1, ACHE, ADCY1, ADORA1, AGAP2, AKAP6, AMELX, AOC2, AP4E1, APBA1, APBB1, APC2, APOE, ARID3A, ART4, ASMT, ATF7, ATP4B, ATP6V1G2, ATXN2L, AVL9, AVPR1A, AVPR2, BAG6, BAZ2A,
BCAP29, BORCS8, BRF1, BTNL3, CABP5, CACNA1B, CACNA1C, CACNA1I, CACNB1, CBX5, CCDC33, CCDC82, CCNJ, CCR6, CCZ1, CD22, CDK13, CDKL5, CEBPE, CELF1, CEMP1, CEP250, CHRNB4, CHRNE, CLDN9,
COL19A1, COQ8A, CPLX2, CPSF6, CRHR2, CRX, CRYBA4, CYP2W1, DAGLA, DDX52, DENND1A, DHX34, DMPK, DNAJC3, DOCK5, EDA, EGLN2, EIF4EBP2, ELK4, EMC1, ENTPD2, EPO, EPS15L1, ERLIN1, ESRRB,
EXOC7, EXTL1, FAM110D, FAM168B, FAM182A, FBXL18, FBXO40, FFAR3, FGD2, FKRP, FOXB1, FOXL1, FOXP3, FSTL4, FXN, GABPB1, GDF11, GHR, GHSR, GMEB2, GNAT1, GPR132, GPR135, GPR25, GPR31,
GPR32, GPR50, GPR75, GPX5, GRIA3, GRIA4, GRIN2B, GUCY1B2, GUCY2F, GYPA, GYPE, H2AC16, H2AC4, H4C1, HAND2, HCFC1, HES2, HIC1, HIF3A, HNF4A, HRC, HTR7, HTR7P1, HUWE1, IFNA10,
IFNA21, IGF2R, IKZF1, INSL6, INSRR, IRGQ, JMJD6, JPH2, KCNC4, KCNJ4, KCNJ5, KCNQ1DN, KIAA1654, KIAA1661, KRT19P2, KRT36, KRT84, KRTAP4-7, LCAT, LIM2, LIMK1, LINC01558, LINC02249, LIPE, LOC100130331,
LOC100130741, LOC157562, MAP1A, MAPK11, MAPK14, MAPK4, MAPK8, MAPK8IP1, MAPRE3, MAST2, MBTPS1, MC3R, MCM3AP, MDM2, MEX3D, MGAT3, MGC2752, MKRN3, MLL4, MON1B, MTMR10, MTMR8, MTOR, MUC3A, MUSK,
MYH15, NCAM1, NCBP1, NCLN, NCOR2, NDST1, NDUFAF5, NHLH2, NIN, NMT1, NPAP1, NPAS3, NPFF, NR0B2, NTN3, OR1F2P, OR3A2, OR7A17, OTUD7B, PACC1, PAX4, PCDH1, PCYT1B, PDE6A, PDZD7,
PGF, PGRMC1, PGS1, PKN2, PLCB3, PLCL2, POFUT1, POU2F2, POU6F1, PPIA, PPP1R3A, PPP2R5B, PPY2P, PRDM10, PRKACA, PSD, PSKH1, PTPN12, PTPRJ, PURG, PVR, PXN, QTGAL, RAB40A, RAD54L,
RARS2, RERE, RNF40, RNF41, RNF6, ROBO4, RPL18, RPL3L, RPS19, RPS20, RUNDC3A, RUNX2, RXRB, S100G, S1PR2, SGCG, SIGLEC8, SIPA1L3, SLC16A8, SLC20A2, SLC26A6, SLC35E1, SLC49A3, SLC8A1, SLIT1,
SLITRK2, SNAP25, SOAT2, SPATA31C2, SSTR5, STEEP1, TAAR3P, TACR1, TAOK2, TAS2R13, TAS2R9, TBC1D31, TCL6, THRB, TIAL1, TICAM1, TLR4, TLX2, TMEM151B, TMSB10, TNFRSF13B, TNPO2, TNXB, TOP3B, TPT1P8,
TRBC2, TRBV10-2, TRIM46, TRPC4AP, TTLL5, TTTY2, ULBP1, VCPIP1, VPS9D1, VSTM4, WNT1, WRNIP1, XCR1, ZFHX2, ZHX3, ZMYND8, ZNF221, ZNF222, ZNF274, ZNF41, ZNF444, ZNF507, ZNF510, ZNF576, ZSCAN2

Down-regulated or lower (300):
ABCD1, ABT1, ACRV1, ADAM5, ADAMTS8, ADAMTSL2, ADCK2, AIRE, AKAP13, AKAP5, ALOX12B, ALOXE3, AMACR, ANGPT4, ANKMY2, ARB2A, ARHGAP10, ASMTL, ATG3, BLTP3B, BLVRA, BMP3, BMP5, BRAP, BTC,
C12orf43, CAST, CBY1, CCDC15, CCDC85B, CCSER2, CCT6B, CCT8L2, CDC16, CDC25C, CDKL2, CEACAM21, CEP152, CEP162, CFAP69, CHKB, CIB2, CIITA, COG4, COIL, COL4A3, COL4A4, CORT, CRBN, CTNNA3,
CTNS, CUZD1, CYP2U1, CYTH3, DAB1, DDX28, DGCR11, DHRS7, DHX40, DIO2, DIO3, DKFZP434C153, DLGAP1, DMC1, DNAAF1, DNAH2, DNM2, DNPEP, DRICH1, DRP2, DTNB, DUS2, DYNC2H1, DYRK1A, DZIP3,
E2F1, EDAR, ELAC1, ELP4, EMILIN2, EXOC3, EXOSC2, EXT1, FAHD2A, FAM114A2, FAM149B1, FANCC, FARP2, FGF16, FGF20, FLJ11292, FMNL1, GABRG3, GATA2, GATB, GDAP2, GEMIN8, GJA5, GLB1L, GNPTAB,
GOLGA2P5, GP6, GPR27, GPRIN2, GRM1, GRM7, GSN-AS1, H2AP, H2BC15, HABP4, HCG4, HDAC6, HFE, HLCS, HMGN4, HMHB1, HOOK1, HOXB8, HOXC13, HPSE, HS2ST1, HS3ST3B1, HSPA12A, HTR1D, HTR5A,
IBTK, ID2, IDS, IFT56, IFT81, IL16, IL21, INPP5B, IQCB1, JAK3, JMJD7, KCNJ13, KDM4D, KDSR, KLF8, KLHL28, KLHL7, L2HGDH, LGI2, LILRA1, LOC202181, LOC284244, LRAT, LRRC36, LYRM9,
MAPKAPK5-AS1, MBL1P, MCM5, MCM9, MCMBP, MED27, METAP2, MGAT5, MRM2, MRTFA, MTERF4, MYO19, MYO1F, NAGA, NECTIN1, NEK1, NENF, NFYB, NGDN, NHEJ1, NLRX1, NOS1, NPDC1, NTAQ1, NUP88,
OPRL1, OR12D2, OSBPL7, PAAF1, PARN, PAX7, PCMT1, PDHX, PEX16, PICK1, PKD2L1, PKNOX2, PLA2G3, PLCB2, PLCH1, POLR1E, POU3F1, POU3F4, PPARD, PPCDC, PRAMEF12, PRDM11, PRDM5, PREX2, PRKCG,
PRKCQ, PRPF40A, PRRG3, PRSS23, PRSS53, PSG1, PSMC3IP, PWP1, PYGL, RAD1, RAP1GAP, RASGRF1, RECQL5, RENBP, RFX2, RFX3, RGS14, RGS9, RHEB, RLBP1, RNF31, RPGRIP1, RRP8, RRS1, RTF1,
RUBCN, RUFY3, RUNX1, S1PR4, SCN7A, SDF2, SEC22A, SH2D3A, SH3BP5, SLC5A7, SLC6A5, SMAD5-AS1, SMAD6, SNAPC5, SPG11, SPG21, SRC, SSH3, ST8SIA2, STX17, STX18, SYCP1, SYDE1, TAF7L, TAS2R14,
TAS2R7, TBC1D22A, TBX4, TBX5, TCF20, TCP11L1, TEX41, TGS1, THAP3, THG1L, TIMELESS, TMCO1, TMCO6, TNFSF15, TOLLIP, TOP3A, TRADD, TRAF6, TRAFD1, TRAIP, TREX2, TRIM26, TRIP4, TRPC3, TRPV1,
TTC12, TTC21B, TTC31, TTC33, TUBA3D, TXNRD3, TYW2, UBA3, UBE2I, UBOX5, UMPS, USP32, VPS41, WDHD1, WIPI2, XRCC6, ZC2HC1C, ZNF142, ZNF16, ZNF174, ZNF236, ZNF280B, ZNF408, ZNF839, ZSCAN12
